Organism: Homo sapiens
Source: Enrichr library L1000 Kinase and GPCR Perturbations
Set type: genes differentially expressed after knockdown, knockout, mutation or overexpression of the named gene
Resource: https://clue.io/

Up-regulated or higher (300):
ABCD2, ABCD4, ABITRAM, ADAMTS7, ADCY9, ADGRB1, ADGRG3, ADSL, AKAP17A, ANGEL1, APBB3, ARHGEF10L, ASCC1, ASMTL-AS1, ATP5MF, BCAT2, BMP6, BOK, BRME1, BRSK2, BTN2A1, CACNA1S, CACNB1, CALD1, CAMKK2,
CAV3, CBARP, CBX8, CCAR2, CCDC40, CCDC57, CCHCR1, CCT8L2, CCZ1, CD22, CDK13, CDX4, CELF1, CEP192, CFH, CHRNA10, CHRNA4, CHST8, CLDN17, CNNM2, COLQ, COQ8A, CSNK1D, CSTPP1, CUEDC1,
CYBC1, CYC1, DDR1-DT, DDX49, DDX51, DGKG, DLX4, DMXL2, DPF3, DPM3, DSTYK, DTNB, DUS4L, DUT, DUX4L8, E2F2, ELK4, EML3, ENTPD2, ESRRB, ETS1, EWSR1, EXOC5, EXOC7, FAAP100,
FAM106A, FAM114A1, FAM120C, FAM124B, FAM215A, FBXL18, FGD2, FH, FICD, FIS1, FLII, FOLH1, FOXB1, FRMPD1, FUBP1, FXR1, GABRA6, GABRD, GBP2, GC, GDF11, GOLGB1, GOSR1, GPR4, GPR50,
GRK1, GSTCD, GYG1, H2BC11, HAAO, HAP1, HDAC6, HERC2P3, HIF3A, HLA-DRB4, HMGCS1, HOXA3, HPS6, HRK, HSD17B1, HTR4, ICA1, IDUA, IFNB1, IKZF4, IL3RA, IMPDH2, INSRR, IVD, JMJD7,
KANSL3, KCNF1, KCNQ1DN, KCNQ4, KIF25, KLHL29, KNOP1, KRT33B, KRT35, KRT38, KRT8, KRT8P12, KSR1, L3MBTL1, LINC01711, LOC100130741, LOC100506571, LRRC3, LRRC8B, LTK, LYPLA2P1, MAPK8, MCM3AP, MECR, MED27,
METTL2B, MKKS, MLST8, MMP11, MMP27, MPL, MRM1, MRPL16, MRPS11, MSH3, MTNR1A, MTUS1, MUC6, MVK, MYCNOS, MYH13, MYL5, MYO19, NDUFA2, NEURL1, NEUROG1, NFKBIL1, NINJ1, NOL7, NPC1L1,
NR2F6, NTN1, NTN3, NUCKS1, OBSL1, ODF1, ONECUT1, OPRL1, ORC5, OSGIN2, P2RX6, PAPPA2, PCNX2, PDCD6, PDX1, PHKG1, PICK1, PIH1D1, PKD2L2, PLEKHA6, PMS2P2, PNO1, POFUT2, PPP1R26, PPP5C,
PSMA5, PSMB10, PSMD11, PSMD12, PSMD5, PTMS, PTPRN2, QTGAL, RAD50, RAI1, RASSF4, RBL2, RBM12B, RBP3, RECQL, RINT1, RITA1, RNF40, ROM1, RPL13, RPL3, RPL6, RPLP2, RPS21, RPS6KB1,
RPS9, RRP12, RRP7A, RTN1, SAMD14, SAMD4B, SEPTIN9, SFI1, SH2B1, SHBG, SHH, SLC12A4, SLC14A2, SLC22A7, SLC24A1, SLC27A5, SLC29A1, SLC38A12, SLC4A5, SLC6A11, SMG6, SMIM7, SREBF1, ST7L, ST8SIA3,
STS, SULT1E1, SUZ12P1, SYMPK, SYT17, TAOK2, TARS2, TBXT, TEDAR, TG, TKFC, TM7SF3, TMEM135, TNFRSF10D, TNKS, TRIO, TTC39A, TTLL12, TWNK, TXNIP, UCP1, ULBP1, VAV2, VAX2, VDAC3,
VIPAS39, VPS35, VRK2, VWA7, WRN, XPNPEP3, YEATS4, ZC3H15, ZER1, ZFHX2, ZFP36L1, ZMYM4, ZNF136, ZNF142, ZNF205, ZNF205-AS1, ZNF324B, ZNF518A, ZNF528, ZNF688, ZNF710, ZNF76, ZNF771, ZNRF4, ZSCAN32

Down-regulated or lower (300):
ABCA4, ABCA7, ABCB9, ABHD2, ABHD6, ABI2, ABTB2, ACADL, ACRV1, ACTR3, ADAM20, ADAM23, ADH7, AMHR2, AMMECR1, ANKS1B, ANXA11, AQP2, ARAP1, ARID3B, ARID4B, ARIH1, ASB1, ATP6V0E1, ATP6V1D,
ATP8B2, AUP1, B4GALT3, B4GALT4, BAG6, BCO1, BFSP2, BORA, BPY2, BRCC3, C10orf88, C1orf159, CABP5, CACYBP, CALM2, CBL, CBLB, CCDC85B, CCDC93, CCN2, CCNB1, CCR2, CCT5, CD226, CD320,
CD47, CD63, CDC14A, CDK5, CDO1, CEP170B, CEP350, CEP97, CNTNAP2, COL18A1, CORO7, COX8A, CPA4, CPS1-IT1, CPT1A, CRELD1, CRTC3, CRY2, CTSL, CTSV, DELEC1, DKK4, DLK2, DONSON, DPYSL4,
EIF4EBP1, EIF4G2, ELF4, ENSA, ENTPD6, ENTPD7, ERBB3, ERP44, EXT1, FABP3, FAM117A, FAM3A, FAM66D, FAU, FCHSD2, FGD1, FGF17, FGF3, FKBP2, FKRP, FLT3LG, FMO6P, FNBP4, FTH1P5, FZR1,
G6PD, GCDH, GDAP1L1, GDI1, GFRA3, GGTLC2, GINS3, GLI1, GLP1R, GLRA1, GMEB1, GP1BB, GPATCH3, GPX4, GRM8, GSK3A, GTF2H1, H2AC14, H2BC14, H2BC6, HHLA2, HK2, HLA-B, HMGXB3, HMOX2,
HNF1B, HNRNPA2B1, HNRNPUL2, HOXA7, HSPA12A, HTR1F, HTR7P1, IDH1, IGHG1, IKBKB, IKBKG, IKZF3, IL4, KBTBD4, KCMF1, KIDINS220, KIF2A, KIR2DL5A, KLHL7, KLRD1, KRT37, LIF, LILRB2, LRRC31, LRRC42,
LRRC61, LSG1, LSM2, LSM5, LTB, MAD2L1BP, MAP4, MAPKAPK3, MARCHF6, MARS1, MATK, MATR3, MBL1P, MCM10, MED16, MEN1, MET, METTL5, MGAT5, MGLL, MICU1, MINPP1, MNX1, MOBP, MPRIP,
MSH2, MTCL2, MTDH, MTM1, N4BP2L2-IT2, NAGPA, NCAN, NDFIP1, NOP2, NPHS1, NPHS2, NYNRIN, OLFML3, OTUD7B, P4HA1, P4HA2, PACSIN2, PAIP2B, PAQR5, PAXBP1, PDE4D, PDZRN3, PEX13, PFDN1, PFN1,
PHAF1, PHOX2B, PIGQ, PIN4, PITPNA, PLK3, POGLUT1, POU6F1, PPIB, PPP2R5A, PRDM13, PRKN, PRORP, PRPF40A, PRRC2B, PTCH1, PTGDR, PTPRJ, PXMP2, RAB6A, RAB7A, RAN, RASA1, RBM39, RBM4,
RBM4B, RCE1, RER1, RPN1, RRAGB, RRP15, S100A6, SAP130, SAV1, SC5D, SCAPER, SCGB2A1, SEC22A, SEC62, SEMA4F, SERGEF, SESN1, SHQ1, SLC18A1, SLC25A40, SLC2A3, SLC35A5, SLC35F6, SLC52A2, SMYD3,
SP100, SPECC1L, SPTBN2, SRP14, SSX1, STAU2, STOML2, SUPT7L, TARDBP, TBL2, TCEAL1, TDRD3, TKT, TLE4, TM2D3, TMCC2, TMEM186, TMPRSS15, TNIP3, TOMM20, TOP3A, TPH1, TRAV8-3, TRIM21, TRIM5,
TSC2, TUBB3, UBE2G1, UNC93A, USP46, USP47, VAMP2, VBP1, VCL, VN1R1, WDR18, WDR76, WLS, WNT8B, XPO4, ZBTB25, ZDHHC24, ZNF212, ZNF280A, ZNF337, ZNF410, ZNF586, ZNF613, ZNF614, ZYX

Gene list: FER knockdown 96h A549
